CPC012 MCF7 24H-BRD-A72837804-10.0
Homo sapiens, Enrichr library LINCS L1000 Chem Pert

Set type: genes differentially expressed after treatment with a drug or compound
Resource: https://clue.io/

Up-regulated or higher (175):
ABCC3, ABCC6, ACRV1, ADARB1, ADCYAP1, AKIRIN2-AS1, AKR1A1, AKR1C2, AKR1C3, ALAS1, ANP32A, AOX1, APOA1, ARHGAP12, ARHGAP19, ARHGAP22, ARHGEF18, ARID1A, ASS1, ATP5MJ, ATP6V0A1, ATP6V0A2, ATP6V0E1, ATXN1, BBIP1,
BBS9, BCL7C, BEST2, BMP15, BTN2A2, C1QB, CACNA1D, CACNA1F, CALU, CAPRIN1, CCDC144A, CCNA1, CCNA2, CCND2, CD44, CDK10, CEP68, CEP85, CFH, CHD5, CHERP, CLU, CNPPD1, COL1A1, COPS7B,
COPS8, CRH, CRISP1, CTSB, CTSS, CXCR6, DCTD, DDAH1, DDX31, DDX56, DNAJC15, DNMT3L, DPM2, DR1, DTL, ECEL1, EDA, EDEM2, EDEM3, EI24, EID1, EIF3B, EN2, ENSA, EPB41L1,
EPHA3, EPS8L1, ERAL1, FAM234B, FBXO24, FSHB, GADD45A, GALR2, GFAP, GHR, GK, GNG12, GOLGA1, GRK6, GTF2E2, GTF2F1, H2AX, HAB1, HIC2, HLA-F-AS1, HTR3A, IGF1R, IGF2R, IGFALS, IGFBP1,
IPPK, IRS1, ITGB4, ITPR1, JAK1, KAT2B, KATNA1, KCNF1, KCNJ3, KCNK10, KCTD14, KDM4A, KDM4C, KDM6A, KLHL27, KRAS, KRT5, LAMA1, LAMP2, LDLRAP1, LETM1, LHCGR, LIG3, MACROH2A1, MAP2K2,
MARF1, MEIS3P1, MFF, MIA2, MTMR7, NBR1, NCR3, NEU2, NFIB, NOP14-AS1, NOTCH1, NOX4, NPAS2, NPR2, NUSAP1, P2RX5, PID1, PIN1P1, PKP3, PLA2G2E, PLS1, PPP2R5D, PPP6R1, PROM1, PRRC2A,
PTK2B, PTPN12, PTPRC, PTPRF, RAB3GAP2, RASA1, RMC1, RPS16, RTN3, SLC17A7, SMC1A, SNX6, SRCAP, STUM, SYNGR3, TAF7L, TDRD3, VCAM1, VWA7, WASHC3, XK, ZC3H7B, ZSWIM1, ZWILCH, ZWINT

Down-regulated or lower (167):
AARSD1, AASDHPPT, ACTB, ACTN2, ACTN4, ACTR5, ADAM5, ADCY1, ADCY2, ADD3, ADGRB1, ADGRL4, AGK, AKAP13, ALDOA, ALX3, AMD1, ANXA5, ARF1, ARHGAP25, ARHGAP35, ARIH2, ARL6IP4, ARRB2, ASGR2,
ASMT, ATG2B, ATOX1, ATP2A3, ATP6V1D, ATP9A, ATXN7L1, BAHD1, BAZ2A, BBIP1, BLCAP, BLK, BMS1, BRCA2, BSPRY, CADM4, CAPN2, CAPRIN1, CAPZB, CASP10, CCNT2, CD244, CD44, CD47, CES3,
CGA, CHD3, CHD4, CLCA1, CLEC1B, CLEC4M, CLIC3, COA1, COIL, CROCC, CRYZ, CTAG2, CYP1A1, CYP4A11, DAXX, DCAF7, DDX43, DEGS1, DGCR6L, DIMT1, DIPK2B, DMP1, DNAJC12, DNAJC4, DPP6,
DSP, DST, DUSP3, DUSP4, EDA, EED, EEF1D, EFCAB14, EIF1, EIF4A1, ELF5, ELK4, EML3, EPHB3, EPS8L3, EVX1, FAM13A, FBLN2, FBRS, FBXO11, FCAR, FGFR2, FKBP4, FTCD, GABRG2,
GABRR2, GGCX, GLOD4, GNPAT, GNPDA1, GPR161, GUCY1A2, HADH, HCG4, HFE, HGFAC, HLA-DMA, HLA-DRA, HLF, HLTF, ID2, JPT2, KNG1, KXD1, LINC01565, MNAT1, MOG, MRPL19, MYL9, MYO10,
NCK2, NPAS2, NRIP3, NUP93, PLK1, PLOD3, POLR1HASP, POP4, PSMC6, RAB3GAP1, RBM15B, RFC2, RFX5, SATB1, SHB, SMNDC1, STAT5B, SYNE2, TAF6, TCERG1, TENT5A, TIMM17B, TMCO1, TOP2A, TPD52L2,
TRAPPC6A, UBE2L6, USP14, UTP25, ZNF839, ZNF84, ZNF93, ZNHIT1, ZNRF4, ZP2, ZPBP, ZRSR2, ZSCAN12, ZSCAN16, ZYX, ZZEF1, ZZZ3
